Gene list: Pitavastatin (Calcium)_NCI-H1573
Species: Homo sapiens
Database: Harmonizome dataset Tahoe Therapeutics Tahoe 100M Perturbation Atlas
Description: Pitavastatin (Calcium) perturbation in NCI-H1573 cell line (Tahoe Therapeutics)
Set type: drug perturbation
Association: gene-drug perturbation associations by differential expression of gene following drug perturbation
Measurement: gene expression by RNA-seq

Increased expression (100):
TXNRD1, CAMTA1, ANKRD10, PTGS2, GLS2, ADAM17, CPEB2, LRP1B, MYO5B, GPAT3, KLF7, ARGLU1, CREB5, SLC7A11, LMO7, PLEC, ZFC3H1, TOP1, NFE2L2, RNF145, USP9X, SMG1, KLC1, PPP6R3, CDKN2A,
NUP58, CYLD, KDM6A, SRRM2, SMURF1, ROBO1, MAP3K4, ADAM9, ARRDC3, OGT, ARL8B, RPL3, MYH9, PPP1R15A, FNDC3B, GCLC, DSCAM, PPTC7, NCKAP1, DENND4A, FNIP1, GPCPD1, STRN3, RAP1B, GPC5,
RTN4, GRB10, AKR1C1, NTN4, RPS6KA3, SETD3, SLC35F5, NR3C1, CASC3, AP1S3, GAREM1, ARHGAP21, FXR1, PPP2R2C, RHOA, RBM33, MED13L, HNRNPU, SLC5A3, PGK1, KLRD1, HACD2, JAK1, PPM1B, HSPA8,
SPAG9, AGFG1, MATR3, WDR49, NPLOC4, ABTB2, EIF4B, KMT2C, TENT5A, FAT1, USP12, KANSL1, PCBP3, VAPA, MRTFA, OGA, ALCAM, NDE1, ACVR1, DHX15, ATG14, CUL3, HYOU1, RPL4, TENT2

Decreased expression (100):
- GAPDH (glyceraldehyde-3-phosphate dehydrogenase)
- EGFR (epidermal growth factor receptor)
- NDRG1 (N-myc downstream regulated 1)
- PHLDA1 (pleckstrin homology like domain family A member 1)
- MT2A (metallothionein 2A)
- HSP90B1 (heat shock protein 90 beta family member 1)
- ERO1A (endoplasmic reticulum oxidoreductase 1 alpha)
- THSD4 (thrombospondin type 1 domain containing 4)
- LAMC2 (laminin subunit gamma 2)
- STC1 (stanniocalcin 1)
- EGR1 (early growth response 1)
- FTH1 (ferritin heavy chain 1)
- S100A10 (S100 calcium binding protein A10)
- GPRC5A (G protein-coupled receptor class C group 5 member A)
- MCL1 (MCL1 apoptosis regulator, BCL2 family member)
- PITPNC1 (phosphatidylinositol transfer protein cytoplasmic 1)
- ITGB1 (integrin subunit beta 1)
- ACTG1 (actin gamma 1)
- TMSB10 (thymosin beta 10)
- LAMA4 (laminin subunit alpha 4)
- CD55 (CD55 molecule (Cromer blood group))
- LOC112694756 (uncharaterized LOC112694756)
- PKM (pyruvate kinase M1/2)
- SHANK2 (SH3 and multiple ankyrin repeat domains 2)
- CEACAM6 (CEA cell adhesion molecule 6)
- SLC25A37 (solute carrier family 25 member 37)
- LDHA (lactate dehydrogenase A)
- TBC1D22A (TBC1 domain family member 22A)
- PABPC1 (poly(A) binding protein cytoplasmic 1)
- MCTP1 (multiple C2 and transmembrane domain containing 1)
- EFNA5 (ephrin A5)
- ZMYND8 (zinc finger MYND-type containing 8)
- P4HA1 (prolyl 4-hydroxylase subunit alpha 1)
- CDCP1 (CUB domain containing protein 1)
- BLZF1 (basic leucine zipper nuclear factor 1)
- ANXA2 (annexin A2)
- STAT1 (signal transducer and activator of transcription 1)
- UBC (ubiquitin C)
- EIF2AK2 (eukaryotic translation initiation factor 2 alpha kinase 2)
- CXCL8 (C-X-C motif chemokine ligand 8)
- FTL (ferritin light chain)
- ERRFI1 (ERBB receptor feedback inhibitor 1)
- CALM1 (calmodulin 1)
- SEC61G (SEC61 translocon subunit gamma)
- SLTM (SAFB like transcription modulator)
- SEMA3C (semaphorin 3C)
- MYO1E (myosin IE)
- TPT1 (tumor protein, translationally-controlled 1)
- RNF213 (ring finger protein 213)
- ANKRD12 (ankyrin repeat domain 12)
- AGAP1 (ArfGAP with GTPase domain, ankyrin repeat and PH domain 1)
- DOCK5 (dedicator of cytokinesis 5)
- MORF4L2 (mortality factor 4 like 2)
- POTEF (POTE ankyrin domain family member F)
- OSMR (oncostatin M receptor)
- ASPH (aspartate beta-hydroxylase)
- CEMIP (cell migration inducing hyaluronidase 1)
- LRBA (LPS responsive beige-like anchor protein)
- GOLGB1 (golgin B1)
- ENO1 (enolase 1)
- P4HB (prolyl 4-hydroxylase subunit beta)
- RPLP1 (ribosomal protein lateral stalk subunit P1)
- INTS6 (integrator complex subunit 6)
- RALGAPA2 (Ral GTPase activating protein catalytic subunit alpha 2)
- PTMA (prothymosin alpha)
- FOXP1 (forkhead box P1)
- KDM5B (lysine demethylase 5B)
- SLC38A2 (solute carrier family 38 member 2)
- VCL (vinculin)
- BTG1 (BTG anti-proliferation factor 1)
- IGFBP3 (insulin like growth factor binding protein 3)
- SP100 (SP100 nuclear body protein)
- BPTF (bromodomain PHD finger transcription factor)
- MYL12A (myosin light chain 12A)
- RPS6 (ribosomal protein S6)
- CST3 (cystatin C)
- MAML3 (mastermind like transcriptional coactivator 3)
- IMMP2L (inner mitochondrial membrane peptidase subunit 2)
- FAM13A (family with sequence similarity 13 member A)
- PYGL (glycogen phosphorylase L)
- CD163L1 (CD163 molecule like 1)
- MT1X (metallothionein 1X)
- BIRC6 (baculoviral IAP repeat containing 6)
- FAAH2 (fatty acid amide hydrolase 2)
- ZNF638 (zinc finger protein 638)
- CSNK1E (casein kinase 1 epsilon)
- SCEL (sciellin)
- EMP1 (epithelial membrane protein 1)
- CIB1 (calcium and integrin binding 1)
- ENSA (endosulfine alpha)
- NIPBL (NIPBL cohesin loading factor)
- NPAS2 (neuronal PAS domain protein 2)
- KMT2E (lysine methyltransferase 2E (inactive))
- ARF4 (ARF GTPase 4)
- IFI6 (interferon alpha inducible protein 6)
- LOC102724023 (glutamine amidotransferase class 1 domain containing 3B)
- PDIA3 (protein disulfide isomerase family A member 3)
- CSTB (cystatin B)
- ITPR2 (inositol 1,4,5-trisphosphate receptor type 2)
- IER3 (immediate early response 3)
